Organism: Homo sapiens
Source: Enrichr library Kinase Perturbations from GEO
Set type: genes differentially expressed after knockdown, knockout, mutation or overexpression of the named gene
Resource: http://www.ncbi.nlm.nih.gov/geo/

Up-regulated or higher (300):
CD81, CD74, ATPAF2, TMX2, SH3BGRL, ABHD15, CRKL, SLC27A3, RAB8A, GOLGA7, NDC80, RAPGEF4, TSPAN18, PTPN2, EVA1B, RPL23, UQCR11, BCDIN3D, KDR, CLK2, CMTM6, ZFTA, TMEM132A, FLI1, MOCS3,
CADM3, RPS19, ITSN2, ESYT1, NENF, RALB, SGPL1, ADCK2, CMPK1, NTAN1, NUP188, TLCD4, RPL9, BLMH, CDKN3, EEF1G, HNRNPLL, ATG2B, PLPP2, LMAN2L, AP3S1, BATF2, MRPS18B, SPIB, NIPSNAP3A,
NUDT19, PAX1, TPRA1, NTAQ1, DGLUCY, AQP1, TRAF1, HARS1, VPS13D, DPP8, GGH, NDUFB7, THOC6, TNK1, CAVIN1, CD93, MOB1A, INCENP, EMC1, UHRF1, MCTS1, H19, CD55, PARP10, SPECC1,
MECR, RPL10, KIF7, URM1, UAP1, SUPT3H, TM9SF4, OSMR, TMEM151A, JMJD7, ANTKMT, KTI12, TMEM186, PTPRB, SLC5A10, CAP1, MEMO1, KIF20A, LCMT2, GORAB, PXMP4, HLA-DMB, DIAPH1, RPL39, SKA1,
LYN, B2M, MLST8, GNG12, GPRC5B, CEP89, RPL38, HLA-E, IFT52, MYH9, ZNF281, CYP2U1, OR9G1, LHPP, EVC2, MYC, DDX47, ARPC3, BLOC1S1, UFM1, ECSCR, IL17RC, ROBO4, YWHAE, BLZF1,
TOMM7, MYO18A, MCAT, FARSA, SF3B2, ACOT8, LPCAT1, ACTG1, ARAP3, SPMIP7, CLIC1, PAX7, RIBC1, RASSF7, PPM1A, COMMD3, PLXNB2, DALRD3, NECAP2, P4HB, NHEJ1, EMCN, MRPS35, UBE2G2, ZNF700,
AFTPH, OSCAR, BSCL2, MRPL54, RNF145, ASAH1, PRDM16, MTPN, RPP38, PDE4B, COASY, PRMT7, CHRM4, ELMO1, AGTRAP, SEC61A1, AP3B1, NAPEPLD, TEX261, TMUB2, GNB1L, ARPP19, SLC22A7, CTSC, RPS29,
SIGLEC10, DNAJC27, HPRT1, PIWIL2, ARHGAP44, ST13, DENND2A, GALE, MYBBP1A, WDR20, PELP1, LGMN, PPA1, DLGAP4, FYB1, RBBP7, SRD5A3, MRPL35, NDUFB9, KCTD12, VPS25, DBN1, OXSM, CYP4B1, KDELR1,
TIGD5, EMC2, TACC2, HLA-DRB5, GDPD5, HINT1, SYNJ2BP, NDUFAF2, SLC28A3, ATP5IF1, PRCP, GDI1, DPAGT1, CSGALNACT1, IRAK1, CYP39A1, BZW1, FAM8A1, UBE2E2, FAM81A, TMEM126A, HMGCL, SNX2, IPO7, TUSC3,
GDF5, NPR2, DGAT1, PSKH1, MRPS10, HSPB6, RACK1, S100A16, EPGN, MYF6, PRKCSH, NDFIP2, LXN, MFSD6, LMBRD2, LMO1, DYNLRB1, TXNL1, KIF3B, CALR, TUBB, TAFAZZIN, VPS26C, CCDC120, ITPR2,
PAM16, TRIM63, TCTA, PPP4R3A, MSL1, IGSF8, ZNF507, ACTR1B, YWHAB, PSMB5, NUP42, CRCP, RNH1, COX6A2, RPUSD4, FKBP2, GET4, HK1, PIP4K2A, PRDX2, ALG5, SMPD2, FKBP4, APPBP2, DBNL,
ERLEC1, KLHL38, SSUH2, DDX24, LSM4, CISD3, KIDINS220, RAB7A, RPL14, ROMO1, SLC12A7, MRPS2, FHIT, SEC61G, SAMHD1, LAP3, PCSK1N, ATP11A, PPA2, SRGAP2, APIP, PHF23, FCHO1, SHARPIN, RING1

Down-regulated or lower (300):
AARSD1, ABCC4, ABHD14A, ABTB1, ACBD4, ACSL4, AKR7A2, ANXA4, AP3M1, ARHGEF1, ARID1B, ART3, ATL2, ATXN7L3B, B3GNT1, B9D1, B9D2, BAG6, BAX, BOLA1, BRD3, BRIX1, BTBD2, BZW2, C2CD2,
C5orf24, C6orf47, C9orf78, CACNB1, CACTIN, CAPN7, CC2D1A, CCDC14, CCDC81, CDH23, CDK16, CDK5RAP3, CDK8, CELF3, CEP57L1, CETN3, CFAP298, CHAT, CHCHD2, CHD1, CLCA1, CLPP, CLTA, CMBL, CMC1,
COG3, COG7, COL23A1, COPS9, CPLX3, CSNK2B, CSTA, CTU2, CUL3, CXXC1, DAP3, DCLRE1B, DDRGK1, DDX31, DDX59, DHX29, DNAJC10, DNAJC8, DNER, DYNC2I2, E2F5, EFNA2, EIF2AK1, EIF2B1, EIF2B5,
EIF3E, EIF3G, EIF4A3, EIF4G1, EIF5, ELAC2, ELP1, ENKD1, EPN1, ERCC3, EXOC4, EXOSC2, FASTKD3, FBXL14, FBXO9, FIBP, FRY, G3BP1, GABRA6, GIMAP1-GIMAP5, GLT8D1, GNE, GPAA1, H2AC25, HECA,
HERC2, HERPUD1, HIF1AN, HIPK3, HNRNPDL, HOXC6, IDH3G, IFIH1, IFT20, IFT57, IMPDH2, IREB2, IRF3, ITGA4, ITGA7, ITM2B, KAT8, KATNA1, KCTD2, KCTD7, KIF3A, KLC4, KLHL18, LANCL1, LIN7C,
LLPH, LRFN3, LRG1, LRRC71, LSM5, LTAP1, LUC7L2, MACROD1, MAIP1, MAX, MDM4, MED10, MED22, MED25, MED8, MEI1, MEN1, MIF4GD, MON1A, MRM2, MRPL1, MRPL4, MRPL40, MRTO4, NAA20,
NCOR1, NDUFA13, NDUFAF6, NELFA, NIFK, NKAPD1, NOAZFP, NR0B1, NR1H2, NRF1, NSDHL, NSMAF, NSMCE1, NSUN5, NUB1, NUDT21, NUDT9, NUP160, PACS2, PAK5, PAXBP1, PCBP2, PCGF1, PCGF5, PCID2,
PCNP, PDE6A, PDXDC1, PEX10, PEX3, PHF20L1, PHTF2, PIK3IP1, PIK3R2, PKIG, PLA2G7, PNMT, POLA1, POLD3, POLR1F, POLR1H, POLR2H, PPIA, PPIL2, PPM1D, PPM1G, PTRH2, PUM2, PXK, RBM27,
RBM42, RCN2, REXO1, RFC2, RFXANK, RFXAP, RIC3, RIIAD1, RNF123, RNF146, RNF168, RNF187, RNF6, RPF2, RPUSD3, RTRAF, SANBR, SAXO6, SBNO1, SCAPER, SCNM1, SCYL1, SEPHS1, SERINC1, SETD3,
SGF29, SH3GL3, SHMT2, SLC24A3, SLC35D4, SLC7A11, SMAP1, SMARCA5, SMARCC2, SNRNP200, SNRPD1, SNU13, SNUPN, SNX1, SPATA45, SPECC1L, SPPL2B, SSRP1, STAB2, STAG1, STK4, SUSD4, SUSD6, SYPL1, TAF12,
TBX1, TCEA2, TERF2IP, TGS1, THRAP3, TLK1, TMEM134, TMEM150A, TMEM203, TNIP1, TNPO1, TOR1AIP1, TPD52L2, TPH1, TRAPPC8, TRIM26, TRIM37, TRIM54, TRIR, TSPAN7, TST, TTLL4, TUBD1, TUT4, U2SURP,
UACA, UBN2, UBR1, UBTF, UROD, VPS52, VWA2, WDFY3, WDR5, WHR1, WTIP, XPOT, YY1, ZBTB45, ZDHHC12, ZFTRAF1, ZFYVE16, ZHX1, ZMYM4, ZNF226, ZNF48, ZNF526, ZNF627, ZRSR2, ZZZ3

Gene list: AKT1_knockout_212_GSE39699
Study: GSE39699
